Perindopril (erbumine)_RPMI-7951
Homo sapiens, Harmonizome dataset Tahoe Therapeutics Tahoe 100M Perturbation Atlas

Perindopril (erbumine) perturbation in RPMI-7951 cell line (Tahoe Therapeutics)

Set type: drug perturbation
Association: gene-drug perturbation associations by differential expression of gene following drug perturbation
Measurement: gene expression by RNA-seq

Increased expression (100):
FN1, CENPF, ITGB1, GOLGA4, ANKRD28, HIF1A, DCBLD2, HUWE1, MKI67, THBS1, PGK1, UBR5, NRIP1, TPX2, PTPN14, RBM39, DIAPH3, SMC4, WWTR1, ATP2B1, TOP2A, MBD5, ASPM, AP3B1, BIRC6,
SCLT1, DOCK5, MYH9, CLTC, CTNNB1, ANLN, DSCAM, ANXA2, NF1, CD44, KMT2E, YEATS2, FNDC3B, RAD21, ZNF148, TNKS, COPA, RB1CC1, ZNF654, ZFAND3, BRWD3, MBNL1, SPRED1, LCORL, AFAP1,
MON2, TMF1, SOD2, ASPH, ECT2, DPYSL3, MAP4K4, CENPE, TFG, USP9X, GOLGB1, CDK19, SNAP25, ANKRD11, PNISR, ZBTB20, NAV2, XPO1, HNRNPU, CDCP1, ZNF292, CALM2, KIF4A, EYA1, COG5,
SPAG9, TBL1XR1, WDPCP, PRRC2C, LRRFIP2, FNIP1, FOXJ3, NAMPT, KDM3A, MAP4, CSDE1, SBF2, NUMB, OGA, NUP58, NBEAL1, RLIM, GPSM2, FKBP1A, HSP90AB1, SEC24D, ATM, TMEM39A, GCC2, ANKRD17

Decreased expression (100):
- HLA-B (major histocompatibility complex, class I, B)
- SPARC (secreted protein acidic and cysteine rich)
- B2M (beta-2-microglobulin)
- COL1A1 (collagen type I alpha 1 chain)
- COL1A2 (collagen type I alpha 2 chain)
- TMSB10 (thymosin beta 10)
- FTL (ferritin light chain)
- CDH13 (cadherin 13)
- COL6A1 (collagen type VI alpha 1 chain)
- IGFBP3 (insulin like growth factor binding protein 3)
- IFI6 (interferon alpha inducible protein 6)
- TGFBI (transforming growth factor beta induced)
- ITPR1 (inositol 1,4,5-trisphosphate receptor type 1)
- HSP90B1 (heat shock protein 90 beta family member 1)
- COL6A2 (collagen type VI alpha 2 chain)
- EGR1 (early growth response 1)
- CXCL8 (C-X-C motif chemokine ligand 8)
- HLA-A (major histocompatibility complex, class I, A)
- SERPINE1 (serpin family E member 1)
- VEGFA (vascular endothelial growth factor A)
- NAV1 (neuron navigator 1)
- TIMP3 (TIMP metallopeptidase inhibitor 3)
- ARL4C (ARF like GTPase 4C)
- TIMP1 (TIMP metallopeptidase inhibitor 1)
- CALR (calreticulin)
- IFITM3 (interferon induced transmembrane protein 3)
- INHBA (inhibin subunit beta A)
- LOXL2 (lysyl oxidase like 2)
- RPLP1 (ribosomal protein lateral stalk subunit P1)
- GAPDH (glyceraldehyde-3-phosphate dehydrogenase)
- AGAP1 (ArfGAP with GTPase domain, ankyrin repeat and PH domain 1)
- SP100 (SP100 nuclear body protein)
- HLA-C (major histocompatibility complex, class I, C)
- GRB10 (growth factor receptor bound protein 10)
- RAB7A (RAB7A, member RAS oncogene family)
- APCDD1L (APC down-regulated 1 like)
- P4HB (prolyl 4-hydroxylase subunit beta)
- TMEM158 (transmembrane protein 158)
- FRMD4A (FERM domain containing 4A)
- STC1 (stanniocalcin 1)
- NDRG1 (N-myc downstream regulated 1)
- MARCKS (myristoylated alanine rich protein kinase C substrate)
- PARP14 (poly(ADP-ribose) polymerase family member 14)
- TENT5A (terminal nucleotidyltransferase 5A)
- MMP12 (matrix metallopeptidase 12)
- PTMA (prothymosin alpha)
- COL5A3 (collagen type V alpha 3 chain)
- PDIA3 (protein disulfide isomerase family A member 3)
- ZFP36L1 (ZFP36 like 1 zinc finger CCCH-type)
- CADM1 (cell adhesion molecule 1)
- RSAD2 (radical S-adenosyl methionine domain containing 2)
- IER3 (immediate early response 3)
- RPL35A (ribosomal protein L35a)
- HSPA5 (heat shock protein family A (Hsp70) member 5)
- HDAC9 (histone deacetylase 9)
- TPT1 (tumor protein, translationally-controlled 1)
- CST3 (cystatin C)
- S100A9 (S100 calcium binding protein A9)
- PLOD1 (procollagen-lysine,2-oxoglutarate 5-dioxygenase 1)
- GLIS3 (GLIS family zinc finger 3)
- RND3 (Rho family GTPase 3)
- MMP2 (matrix metallopeptidase 2)
- AKAP12 (A-kinase anchoring protein 12)
- IL1B (interleukin 1 beta)
- ECE1 (endothelin converting enzyme 1)
- ADM (adrenomedullin)
- ABL2 (ABL proto-oncogene 2, non-receptor tyrosine kinase)
- CA12 (carbonic anhydrase 12)
- F3 (coagulation factor III, tissue factor)
- FOSB (FosB proto-oncogene, AP-1 transcription factor subunit)
- C1R (complement C1r)
- SCD (stearoyl-CoA desaturase)
- TGFB1 (transforming growth factor beta 1)
- RPS19 (ribosomal protein S19)
- SLIT2 (slit guidance ligand 2)
- FOSL1 (FOS like 1, AP-1 transcription factor subunit)
- PTPRG (protein tyrosine phosphatase receptor type G)
- COL5A1 (collagen type V alpha 1 chain)
- SLC24A3 (solute carrier family 24 member 3)
- SEC61G (SEC61 translocon subunit gamma)
- RPL28 (ribosomal protein L28)
- ZHX2 (zinc fingers and homeoboxes 2)
- HILPDA (hypoxia inducible lipid droplet associated)
- RPS6 (ribosomal protein S6)
- ANGPTL4 (angiopoietin like 4)
- PFKFB4 (6-phosphofructo-2-kinase/fructose-2,6-biphosphatase 4)
- HLA-E (major histocompatibility complex, class I, E)
- FGFR1 (fibroblast growth factor receptor 1)
- RIGI (RNA sensor RIG-I)
- RPL23 (ribosomal protein L23)
- PPIB (peptidylprolyl isomerase B)
- ERO1A (endoplasmic reticulum oxidoreductase 1 alpha)
- PDIA6 (protein disulfide isomerase family A member 6)
- ZBTB38 (zinc finger and BTB domain containing 38)
- IFITM1 (interferon induced transmembrane protein 1)
- TPM1 (tropomyosin 1)
- MAGI2 (membrane associated guanylate kinase, WW and PDZ domain containing 2)
- EML5 (EMAP like 5)
- LOC102724023 (glutamine amidotransferase class 1 domain containing 3B)
- S100A10 (S100 calcium binding protein A10)
